# Esmolol (hydrochloride)_HEC-1-A

Organism: Homo sapiens
Source: Harmonizome dataset Tahoe Therapeutics Tahoe 100M Perturbation Atlas
Set type: drug perturbation
Association: gene-drug perturbation associations by differential expression of gene following drug perturbation
Measurement: gene expression by RNA-seq

Esmolol (hydrochloride) perturbation in HEC-1-A cell line (Tahoe Therapeutics)

Increased expression (100):
MYH9, PRELID2, ITPR3, ITGB8, APP, PAX8, SMAD3, GBE1, ITGA3, FLNA, FNDC3B, HSP90B1, LPP, DCBLD2, HELZ, SIPA1L3, MBD5, SRRM2, OSBPL10, SLTM, MACROD2, ANKRD36, AGAP1, RAD51B, LIMCH1,
ZNF638, TTC3, NRIP1, SVIL, PTPN3, PCSK5, APLP2, AFDN, ARHGAP29, HIVEP2, SETD5, MACF1, FTH1, MIDEAS, P4HB, EGFR, SPTAN1, NF1, LRBA, PSD3, SEPTIN9, TGFA, FNIP1, KAZN, KMT2C,
SEC14L1, TBC1D5, PHC3, GSK3B, SBF2, SMYD3, CREB5, RALGAPA2, ZBTB20, UTRN, WWC1, BICC1, TRIO, ANKRD10, RNF213, MYEOV, DIAPH1, KDM6A, ATXN7, ANKRD17, FHIP1A, GOLGB1, LAMA5, PICALM, PRRC2A,
RUNX1, KIRREL1, MPRIP, CTBP2, PATJ, AGRN, GOLGA4, SHB, BBS9, PHF3, SORL1, HUWE1, IMMP2L, SYNE2, SUPT6H, NFIB, JMJD1C, PDGFC, CDK5RAP2, AFF1, ASAP2, HSPA8, CDC42BPA, ZNF292, ARID1A

Decreased expression (100):
- TMSB10 (thymosin beta 10)
- MT2A (metallothionein 2A)
- FTL (ferritin light chain)
- RPL35A (ribosomal protein L35a)
- GAPDH (glyceraldehyde-3-phosphate dehydrogenase)
- PTMA (prothymosin alpha)
- TPT1 (tumor protein, translationally-controlled 1)
- HSP90AA1 (heat shock protein 90 alpha family class A member 1)
- RPL23 (ribosomal protein L23)
- RPLP1 (ribosomal protein lateral stalk subunit P1)
- KRT7 (keratin 7)
- RPS8 (ribosomal protein S8)
- RPL31 (ribosomal protein L31)
- RPL34 (ribosomal protein L34)
- RPS24 (ribosomal protein S24)
- RPS19 (ribosomal protein S19)
- RPL12 (ribosomal protein L12)
- S100A10 (S100 calcium binding protein A10)
- RPS6 (ribosomal protein S6)
- LAMB3 (laminin subunit beta 3)
- CCND1 (cyclin D1)
- RPL32 (ribosomal protein L32)
- PKM (pyruvate kinase M1/2)
- ACTG1 (actin gamma 1)
- RPL19 (ribosomal protein L19)
- TMSB4X (thymosin beta 4 X-linked)
- TPM4 (tropomyosin 4)
- NUCKS1 (nuclear casein kinase and cyclin dependent kinase substrate 1)
- B2M (beta-2-microglobulin)
- RPLP0 (ribosomal protein lateral stalk subunit P0)
- S100A6 (S100 calcium binding protein A6)
- RPS27A (ribosomal protein S27a)
- RPL9 (ribosomal protein L9)
- RPL11 (ribosomal protein L11)
- NDRG1 (N-myc downstream regulated 1)
- EIF1 (eukaryotic translation initiation factor 1)
- RPLP2 (ribosomal protein lateral stalk subunit P2)
- HMGA1 (high mobility group AT-hook 1)
- RPS5 (ribosomal protein S5)
- HMGB1 (high mobility group box 1)
- CALM2 (calmodulin 2)
- RPS21 (ribosomal protein S21)
- RPL5 (ribosomal protein L5)
- AHNAK (AHNAK nucleoprotein)
- LMNA (lamin A/C)
- RPS14 (ribosomal protein S14)
- RPL26 (ribosomal protein L26)
- RPS17 (ribosomal protein S17)
- TPI1 (triosephosphate isomerase 1)
- RPL37A (ribosomal protein L37a)
- RPL7A (ribosomal protein L7a)
- YWHAB (tyrosine 3-monooxygenase/tryptophan 5-monooxygenase activation protein beta)
- RPS3 (ribosomal protein S3)
- RPL38 (ribosomal protein L38)
- MYL12A (myosin light chain 12A)
- RACK1 (receptor for activated C kinase 1)
- RPS16 (ribosomal protein S16)
- RPL35 (ribosomal protein L35)
- RPS13 (ribosomal protein S13)
- RPS25 (ribosomal protein S25)
- RPS29 (ribosomal protein S29)
- GNAS (GNAS complex locus)
- RPL15 (ribosomal protein L15)
- CALM1 (calmodulin 1)
- ZFP36L1 (ZFP36 like 1 zinc finger CCCH-type)
- SEPTIN7 (septin 7)
- RPS15 (ribosomal protein S15)
- DSG2 (desmoglein 2)
- RPS4X (ribosomal protein S4 X-linked)
- ENO1 (enolase 1)
- VDAC1 (voltage dependent anion channel 1)
- RPS23 (ribosomal protein S23)
- CBX3 (chromobox 3)
- DEK (DEK proto-oncogene)
- HNRNPU (heterogeneous nuclear ribonucleoprotein U)
- S100A9 (S100 calcium binding protein A9)
- RPS11 (ribosomal protein S11)
- KRT19 (keratin 19)
- HNRNPH1 (heterogeneous nuclear ribonucleoprotein H1)
- RPL7 (ribosomal protein L7)
- ARPC2 (actin related protein 2/3 complex subunit 2)
- EMP1 (epithelial membrane protein 1)
- RPL8 (ribosomal protein L8)
- SH3KBP1 (SH3 domain containing kinase binding protein 1)
- TUBA1B (tubulin alpha 1b)
- RSL1D1 (ribosomal L1 domain containing 1)
- RPL36A (ribosomal protein L36a)
- S100A4 (S100 calcium binding protein A4)
- NPM1 (nucleophosmin 1)
- TUBB4B (tubulin beta 4B class IVb)
- RPS10 (ribosomal protein S10)
- CD44 (CD44 molecule (IN blood group))
- LAMA4 (laminin subunit alpha 4)
- CD63 (CD63 molecule)
- PGK1 (phosphoglycerate kinase 1)
- FAM162A (family with sequence similarity 162 member A)
- KLF6 (KLF transcription factor 6)
- MYL12B (myosin light chain 12B)
- PFN1 (profilin 1)
- YWHAZ (tyrosine 3-monooxygenase/tryptophan 5-monooxygenase activation protein zeta)
